Gene list: BRD-K76938712_-666_MCF7_6.0_h_10.0_um
Species: Homo sapiens
Database: Harmonizome dataset LINCS L1000 CMAP Signatures of Differentially Expressed Genes for Small Molecules
Set type: small molecule perturbation
Association: gene-small molecule associations by differential expression of gene following small molecule perturbation
Measurement: gene expression by L1000 assay

Increased expression (33):
- 1060P11.3
- AKAP12 (A-kinase anchoring protein 12)
- ATM (ATM serine/threonine kinase)
- CEACAM6 (CEA cell adhesion molecule 6)
- CHI3L1 (chitinase 3 like 1)
- CRABP2 (cellular retinoic acid binding protein 2)
- DAD1 (defender against cell death 1)
- DDIT4 (DNA damage inducible transcript 4)
- ENO2 (enolase 2)
- EYA1 (EYA transcriptional coactivator and phosphatase 1)
- FADS1 (fatty acid desaturase 1)
- FCGBP (Fc gamma binding protein)
- FKBP14 (FKBP prolyl isomerase 14)
- GAP43 (growth associated protein 43)
- GLRX (glutaredoxin)
- HMOX1 (heme oxygenase 1)
- IER3 (immediate early response 3)
- NUCB2 (nucleobindin 2)
- P4HB (prolyl 4-hydroxylase subunit beta)
- PCP4 (Purkinje cell protein 4)
- PDIA3 (protein disulfide isomerase family A member 3)
- PDIA4 (protein disulfide isomerase family A member 4)
- PECAM1 (platelet and endothelial cell adhesion molecule 1)
- SCG2 (secretogranin II)
- SEL1L3 (SEL1L family member 3)
- SERPINA1 (serpin family A member 1)
- SLC16A4 (solute carrier family 16 member 4)
- SOX9 (SRY-box transcription factor 9)
- SRGN (serglycin)
- TMEM45A (transmembrane protein 45A)
- TXNIP (thioredoxin interacting protein)
- VAT1 (vesicle amine transport 1)
- VWF (von Willebrand factor)

Decreased expression (17):
AKR1C1, BLCAP, BMI1, BTBD3, CASP7, CCNE2, DCN, EGR3, FGF13, LAPTM4B, LGR5, LUM, NCOA2, PCNA, PLAGL1, SGMS1, SLC25A13
